Set: CPC012 PC3 6H-BRD-K79619196-10.0
Species: Homo sapiens
Database: Enrichr library LINCS L1000 Chem Pert
Set type: genes differentially expressed after treatment with a drug or compound
Resource: https://clue.io/

Up-regulated or higher (48):
DUSP22, ALDH7A1, BTN2A1, AKR1C3, SGF29, ARHGEF6, GRIN2D, ARHGEF3, BCL2L10, PHGDH, BLK, B4GALT7, APOE, APAF1, AP2B1, CLCN6, ANK2, SMIM7, ING1, CRADD, KANSL1L, PTK2B, INF2, CSF2RA, CCDC144A,
DPT, NRSN2, HLA-DRA, ATF5, PPP1R14B, ALG12, ADH5, HDAC6, FOXI1, CA4, PLS1, LINC01565, EPS15L1, NRTN, FRMPD1, ATG12, TP53AIP1, CD80, CRYGA, ATXN2L, ASAP3, DNAH3, CDH9

Down-regulated or lower (10):
- HSPG2 (heparan sulfate proteoglycan 2)
- AMPD2 (adenosine monophosphate deaminase 2)
- TERF2IP (TERF2 interacting protein)
- C1orf54 (chromosome 1 open reading frame 54)
- ITGB6 (integrin subunit beta 6)
- TJP3 (tight junction protein 3)
- ITGB5 (integrin subunit beta 5)
- NPM1 (nucleophosmin 1)
- TFDP1 (transcription factor Dp-1)
- NPBWR2 (neuropeptides B and W receptor 2)
